# spi1_17041602_preleukemic_hscs_lof_mouse_gpl1261_gds2411

Organism: Mus musculus (genes given as human orthologs)
Source: Harmonizome dataset GEO Signatures of Differentially Expressed Genes for Transcription Factor Perturbations
Set type: transcription factor perturbation
Association: gene-transcription factor associations by differential expression of gene following perturbation of transcription factor
Measurement: gene expression by microarray

Increased expression (133):
- LOC646862
- MRPL14 (mitochondrial ribosomal protein L14)
- DDB1 (damage specific DNA binding protein 1)
- MATCAP2 (microtubule associated tyrosine carboxypeptidase 2)
- KIAA0513 (KIAA0513)
- APCDD1 (APC down-regulated 1)
- PITPNB (phosphatidylinositol transfer protein beta)
- MRPL15 (mitochondrial ribosomal protein L15)
- CPSF1 (cleavage and polyadenylation specific factor 1)
- TMEM107 (transmembrane protein 107)
- EXOSC2 (exosome component 2)
- ZBTB3 (zinc finger and BTB domain containing 3)
- ZC3H18 (zinc finger CCCH-type containing 18)
- RARS2 (arginyl-tRNA synthetase 2, mitochondrial)
- TREX2 (three prime repair exonuclease 2)
- MRPS7 (mitochondrial ribosomal protein S7)
- PEX16 (peroxisomal biogenesis factor 16)
- ABHD17A (abhydrolase domain containing 17A, depalmitoylase)
- ATP5F1C (ATP synthase F1 subunit gamma)
- GEMIN4 (gem nuclear organelle associated protein 4)
- MAP3K6 (mitogen-activated protein kinase kinase kinase 6)
- NOS1 (nitric oxide synthase 1)
- MUC5B (mucin 5B, oligomeric mucus/gel-forming)
- CLVS2 (clavesin 2)
- BTBD2 (BTB domain containing 2)
- RPUSD1 (RNA pseudouridine synthase domain containing 1)
- TENT4A (terminal nucleotidyltransferase 4A)
- TUBB4B (tubulin beta 4B class IVb)
- ZBTB14 (zinc finger and BTB domain containing 14)
- DCTPP1 (dCTP pyrophosphatase 1)
- QTRT1 (queuine tRNA-ribosyltransferase catalytic subunit 1)
- MAPK1 (mitogen-activated protein kinase 1)
- WRAP53 (WD repeat containing antisense to TP53)
- HPSE (heparanase)
- AFG1L (AFG1 like ATPase)
- DYRK3 (dual specificity tyrosine phosphorylation regulated kinase 3)
- EFHC2 (EF-hand domain containing 2)
- MYL2 (myosin light chain 2)
- MAGI1 (membrane associated guanylate kinase, WW and PDZ domain containing 1)
- MGA (MAX dimerization protein MGA)
- VEGFB (vascular endothelial growth factor B)
- SIPA1L1 (signal induced proliferation associated 1 like 1)
- RPRD1B (regulation of nuclear pre-mRNA domain containing 1B)
- ATP8A1 (ATPase phospholipid transporting 8A1)
- TXLNA (taxilin alpha)
- RIOX2 (ribosomal oxygenase 2)
- TMOD2 (tropomodulin 2)
- CCT3 (chaperonin containing TCP1 subunit 3)
- TXNDC9 (thioredoxin domain containing 9)
- DUT (deoxyuridine triphosphatase)
- PPAT (phosphoribosyl pyrophosphate amidotransferase)
- PHLDA3 (pleckstrin homology like domain family A member 3)
- PAQR5 (progestin and adipoQ receptor family member 5)
- RP9 (RP9 pre-mRNA splicing factor)
- COG1 (component of oligomeric golgi complex 1)
- MAN1A2 (mannosidase alpha class 1A member 2)
- NAALADL2 (N-acetylated alpha-linked acidic dipeptidase like 2)
- PITPNC1 (phosphatidylinositol transfer protein cytoplasmic 1)
- PRKCZ (protein kinase C zeta)
- SLCO3A1 (solute carrier organic anion transporter family member 3A1)
- ACACB (acetyl-CoA carboxylase beta)
- RFXAP (regulatory factor X associated protein)
- MAPK8IP1 (mitogen-activated protein kinase 8 interacting protein 1)
- SGO1 (shugoshin 1)
- FHOD3 (formin homology 2 domain containing 3)
- AGPAT3 (1-acylglycerol-3-phosphate O-acyltransferase 3)
- CARHSP1 (calcium regulated heat stable protein 1)
- HSPA8 (heat shock protein family A (Hsp70) member 8)
- PLK3 (polo like kinase 3)
- TSLIG1 (tRNA splicing ligase complex subunit 1)
- TUBG1 (tubulin gamma 1)
- TOMM7 (translocase of outer mitochondrial membrane 7)
- CDK4 (cyclin dependent kinase 4)
- HECTD4 (HECT domain E3 ubiquitin protein ligase 4)
- DBNL (drebrin like)
- PSMD5 (proteasome 26S subunit, non-ATPase 5)
- PLEKHH1 (pleckstrin homology, MyTH4 and FERM domain containing H1)
- MAF (MAF bZIP transcription factor)
- SAP18 (Sin3A associated protein 18)
- SDHAF2 (succinate dehydrogenase complex assembly factor 2)
- POP5 (POP5 ribonuclease P/MRP subunit)
- MED14 (mediator complex subunit 14)
- ANAPC15 (anaphase promoting complex subunit 15)
- THAP4 (THAP domain containing 4)
- PIGU (phosphatidylinositol glycan anchor biosynthesis class U)
- AFG3L2 (AFG3 like matrix AAA peptidase subunit 2)
- GAR1 (GAR1 ribonucleoprotein)
- OPTN (optineurin)
- APEX1 (apurinic/apyrimidinic endodeoxyribonuclease 1)
- ADD1 (adducin 1)
- ANKRD17 (ankyrin repeat domain 17)
- NTF3 (neurotrophin 3)
- AIMP2 (aminoacyl tRNA synthetase complex interacting multifunctional protein 2)
- RSL1D1 (ribosomal L1 domain containing 1)
- NUP50 (nucleoporin 50)
- RAD9A (RAD9 checkpoint clamp component A)
- FRMD4B (FERM domain containing 4B)
- CRIP1 (cysteine rich protein 1)
- PRKAR2A (protein kinase cAMP-dependent type II regulatory subunit alpha)
- TSPAN18 (tetraspanin 18)
- CPT2 (carnitine palmitoyltransferase 2)
- RDH16 (retinol dehydrogenase 16)
- FMOD (fibromodulin)
- GTF3A (general transcription factor IIIA)
- PPP1CA (protein phosphatase 1 catalytic subunit alpha)
- NDUFA8 (NADH:ubiquinone oxidoreductase subunit A8)
- PTGDS (prostaglandin D2 synthase)
- FOXL1 (forkhead box L1)
- PYCARD (PYD and CARD domain containing)
- HEATR6 (HEAT repeat containing 6)
- FIP1L1 (factor interacting with PAPOLA and CPSF1)
- KIRREL3 (kirre like nephrin family adhesion molecule 3)
- MYC (MYC proto-oncogene, bHLH transcription factor)
- HCN2 (hyperpolarization activated cyclic nucleotide gated potassium and sodium channel 2)
- SYNE4 (spectrin repeat containing nuclear envelope family member 4)
- RNF166 (ring finger protein 166)
- NUP88 (nucleoporin 88)
- ISOC1 (isochorismatase domain containing 1)
- RPA1 (replication protein A1)
- ZNF251 (zinc finger protein 251)
- PALM2AKAP2 (PALM2 and AKAP2 fusion)
- IRGQ (immunity related GTPase Q)
- GATAD1 (GATA zinc finger domain containing 1)
- INTS13 (integrator complex subunit 13)
- LRRC42 (leucine rich repeat containing 42)
- EPB41L3 (erythrocyte membrane protein band 4.1 like 3)
- PALD1 (phosphatase domain containing paladin 1)
- TMEM238 (transmembrane protein 238)
- EFTUD2 (elongation factor Tu GTP binding domain containing 2)
- FFAR4 (free fatty acid receptor 4)
- CFAP20DC (CFAP20 domain containing)
- DDX24 (DEAD-box helicase 24)
- USP7 (ubiquitin specific peptidase 7)

Decreased expression (284):
ZNF689, SPATA46, RSPH14, SCYL2, GUCY1A1, MMRN2, CD8A, FOXJ2, PHKA1, CLDN3, RIPPLY3, SNX24, KLF4, SYNDIG1, IL10RB, PLCXD3, KBTBD7, FARP2, QRSL1, GRK3, DDI2, ICOSLG, CASZ1, DDOST, CYTH4,
DLX1, LILRB3, PAPPA2, CNTN2, OSGIN2, HSD17B11, TEC, NEXMIF, NDUFB9, GAA, PRCP, DQX1, ZFR2, CEP112, SSU72, HOXB3, TGFBI, PLEKHF2, FCGR1A, KDM2A, UAP1L1, R3HDM1, REEP5, CD300A, DNAJC10,
PRPF40A, HNMT, PCMTD1, EHBP1L1, FNIP1, CHRNG, FOXQ1, TNS4, CEP164, RGS19, LATS2, MYOM1, BBS5, VHL, GSDMD, SLCO2A1, GPT2, GML, CDHR4, PNMA8B, PBX1, TPM3, TACC1, LPCAT2, MTX3,
ATRX, SHISA4, VPS37A, LGALSL, ELOA, PRKG2, KLF2, DOCK8, CD80, TMED9, PHF20, ASB15, DNAJC17, ELOVL7, MTHFR, NSUN3, RABGAP1L, GPR150, PDXDC1, MED12L, EDIL3, ZNF710, DNAJC13, NR2C2AP, NDEL1,
DEPTOR, ING5, SF3B2, PLSCR3, TRPC6, BORCS7, SLC35H1, HYKK, RPS29, FXR2, ST8SIA2, MSMO1, WDR11, TCF25, ZNF597, LIG4, BEX4, KLF7, TAF7, FUT8, CTRB1, PDGFRA, TMEM141, ST8SIA5, PAPPA,
AMFR, ATPSCKMT, LIX1L, QPCTL, EIF3J, SLC35D3, HNRNPK, ANO6, RHOB, RASSF3, ZNF565, RAB1A, RPS9, KIF2A, SLA, GNAQ, WDR89, CRCT1, SLC25A12, TNFRSF1A, TACSTD2, ATP6V0D1, OPA3, CLSTN3, GRIA3,
DGKB, GOLGA7B, NAV2, SPATS2, DEF8, HMCN1, ADD3, FOS, LRRC57, SBF2, SMPD4, USP19, FAM114A1, HSPA9, ABCC1, RPUSD2, CADM3, TEK, SND1, MAGEE1, ATXN7L3B, UBXN2B, DOCK1, RRM2B, NFU1,
LIMA1, JCHAIN, ARHGAP29, ZBTB10, SLC67A2, ARID4B, SYK, PDE10A, SOCS2, RND3, IGFBP3, TLN1, KRTAP12-1, TRDMT1, TMED8, LPAR3, HPS3, WSB1, CSF2RB, LST1, EPPIN, MIA3, NFXL1, ARHGAP15, GSK3B,
ARMC8, CBL, BRAF, SPATA13, LANCL2, ATRNL1, UBE2Q1, HTR5A, TMIE, FOXO1, MARVELD1, SIK3, IFT80, MYO5A, RAB31, IFNGR2, RP2, CSNK2A1, JUNB, KCNH1, WNT2B, CADM1, EVC, BLNK, FES,
ARL13B, CPB2, MTG2, PECR, KLHL28, SNX18, EEIG2, NOL12, SPI1, CHAF1B, IBTK, TLR7, DDX46, CD7, MXD4, EIF2D, GEMIN7, GINS4, DNAJC9, MAP7, TAGLN2, POLA2, YAP1, NDUFS3, MEN1,
HNRNPAB, MRPL27, SLC25A29, BCL2L2, PPP1R14B, LITAF, PSMC3, SMU1, RPP40, NUP205, CCR9, PRIM1, TPD52L2, NIT2, ZDHHC8, POLR1B, KLF9, LANCL1, GCLM, ENKD1, MYO1E, EEF1AKMT1, GNA15, NAT9, SS18,
SLX4IP, BUD31, SULF1, SOX4, MRPL35, NEDD4, PLCB1, NAT10, OIT3

Study: GDS2411
Link: http://www.ncbi.nlm.nih.gov/geo/query/acc.cgi?acc=GDS2411
